Gene list: CRCGN015_HEPG2_48H:I18
Species: Homo sapiens
Database: Harmonizome dataset Carcinogenome Chemical Perturbation Carcinogenicity Signatures
Description: hc yellow 4 11.09 um perturbation at 48 h in HEPG2 (Carcinogenome)
Set type: small molecule perturbation
Association: gene-small molecule perturbation associations by differential expression of gene following small molecule perturbation
Measurement: gene expression by L1000 assay

Increased expression (2):
- P4HA2 (prolyl 4-hydroxylase subunit alpha 2)
- ZNF586 (zinc finger protein 586)

Decreased expression (4):
- PPP2R5E (protein phosphatase 2 regulatory subunit B'epsilon)
- CXADR (CXADR cell adhesion molecule)
- PSMD10 (proteasome 26S subunit, non-ATPase 10)
- HEBP1 (heme binding protein 1)
